TRIM33
Homo sapiens, Harmonizome dataset LINCS L1000 CMAP CRISPR Knockout Consensus Signatures

tripartite motif containing 33. The protein encoded by this gene is thought to be a transcriptional corepressor. However, molecules that interact with this protein have not yet been identified. The protein is a member of the tripartite motif family. This motif includes three zinc-binding domains, a RING, a B-box type 1 and a B-box type 2, and a coiled-coil region. Three alternatively spliced transcript variants for this gene have been described, however, the full-length nature of one variant has not been determined. [provided by RefSeq, Jul 2008] (NCBI Entrez Gene Database, 51592)

Link: https://ncbi.nlm.nih.gov/gene/51592
Set type: gene perturbation
Association: gene-gene associations by differential expression of gene A following perturbation of gene B
Measurement: gene expression by L1000 assay

Increased expression (250):
EMP1, MYBPC1, TTN, SERPINB2, ANKRD10, KLHL41, TNNC1, CRYAB, YBX3, MFAP5, ZNF281, ACTA1, MYL2, KLF6, GNAS, PPP1R3C, RPS4Y1, TSPYL5, BLNK, PDE4DIP, H1-0, MYL1, MEF2C, CKM, COBLL1,
DNAJB6, PPL, NUSAP1, SLC39A6, SOX11, ZBTB35, RGCC, PDLIM5, FHL1, CD200, BMP2, EIF1AY, MYH2, SCEL, SIK1, TNNC2, CCN3, ANXA3, TPM3, CSRP3, AMOTL2, MN1, MYOT, LRRFIP1, EMX2,
AICDA, TRIB3, E2F2, SLBP, PTK2, NEAT1, PCLAF, CYB5R2, CD1E, KDM5D, TCL1A, GPNMB, CLIP1, DDX3Y, CALML5, CCDC86, GARS1, DMD, SLN, CA2, DRAM1, FOXO1, TCF4, RGS13, PDE4B,
MYOZ2, DAAM1, MAB21L1, TNNI2, RNPS1, SCAF4, ARHGAP29, TMCC1, S100A10, CKMT2, MIR22HG, FRY, EREG, RBM26, MYH7, MYL11, MAP3K7CL, TIMP3, NPY, TYMS, IFNGR1, ID3, PKIA, PWP1, LPP,
ADAMTS5, PTPRM, IRS2, ARHGAP32, FAM110B, AREG, GPR87, TNNI1, ACTC1, COL4A3, HOXB6, PRG4, MLLT10, GRHPR, TSC22D2, SC5D, RTN4, F13A1, LRRC2, RBPJ, ZBED2, HSPB7, SLC19A2, PXDN, NUPR1,
HPN, EXOC5, MTA1, MYO1B, BCL6, RBMS1, MYBPC2, LY6D, CREB5, RASGRP3, TACC1, RNASE2, USP9Y, SMPX, PAX5, RAG1, SRSF1, USP6NL, DKK1, IFRD2, TASOR2, SIAH2, DSC2, SH3TC1, NOVA1,
MYH1, GULP1, TMEM131L, WBP4, ELANE, JMJD1C, CHEK1, RND3, BEX4, CA3, ENAH, PAWR, HACD2, ATP2A1, PPP1R14B, NDUFC1, MEOX2, MAPK6, CRIP1, HSPE1, MB, ERBB4, PLEKHA1, TSPO, ABCA6,
KLF7, ARHGEF10, FOSL2, MAN2A1, ITSN2, RRP12, TAF1D, HACD1, FMOD, JMJD6, EDRF1, RDX, PSAP, CRABP2, SYNPO2L, GNL3, CRCT1, NOTCH3, RUFY3, TRDN, SPRR1B, CST3, VSIG4, RYR1, ACTN2,
IDI1, CITED2, KLF4, RHCG, IGF2BP3, ZNF654, ZNF750, CYP11B1, RAB11FIP2, SLC31A2, MTUS1, FRS2, FABP7, NDUFB4, CRISP3, COX6A2, PALMD, BMAL2, INSIG2, HIPK3, PGAM1, SGCG, MEF2A, CGRRF1, MTF2,
IPO5, CMAHP, TMEM43, ENSA, P2RY14, FGF9, DEFB1, DDIT3, C1orf116, RFTN1, SNHG14, TCF7L1, ARL6IP5, ASPN, TLR4, ACSL1, ZNF43, LIMCH1, GLS, MYOZ1, HSPA1A, PSG5, EZR, VGLL3, SRSF10

Decreased expression (249):
OLFM4, LCN2, NTS, SRGN, AOC1, CASP10, WFDC1, EPCAM, TMT1A, TFF1, AKR1C3, GPM6B, FCGBP, TFF3, JCHAIN, IL2RG, CYBA, EIF5A, MAN1C1, STK10, ITM2C, CCNB1, NEFH, LGALS1, NELL2,
CXCL8, MUC2, SERPINE2, TKTL1, STEAP1, CLCA1, DMBT1, ADD3, CASP1, PCK1, IFITM1, BASP1, PLK1, LDLRAP1, LXN, IGFBP5, MATN2, CHMP4A, DLK1, MAP4K4, MDK, AQP3, CFI, CXCL14, PIR,
MARCKSL1, PDGFRA, CDKN1B, LGALS13, GALC, TXNDC9, ISYNA1, DNAJC12, SLC44A4, PTPRN2, GPX2, NQO1, ERAP2, MMP1, AKR7A3, IL7R, SPINK4, SIGIRR, NBL1, TRH, SELENBP1, TRIB2, IFI6, ASS1, NID2,
SAT1, SULT1A1, A2M, ABCG2, PSIP1, KRT20, CD48, FOXF1, CTSC, KLRB1, XK, CDH1, KRT8, FGFR3, ASRGL1, PRF1, MT1F, HSD17B8, ANPEP, XYLT1, CLDN3, PLAT, AKR7A2, MMD, TADA2A,
MCUR1, CD3D, CD96, SERPINA1, NR2F1, NMRK1, CEACAM5, SNCA, ZG16, PITPNC1, RARRES1, HEPH, PNMA1, PRSS21, S100B, SLC2A4RG, COL1A2, BIN2, NHERF1, C1orf115, KLK10, SPON1, CHST12, PI3, PTGER2,
SEMA4C, MMP12, DNASE1L3, MSMB, PELI2, DHRS11, MUC5AC, KRT18, PLGRKT, BNIP3L, CD320, TSPAN13, GNAQ, DDX11, SORD, PRAME, CCL5, SLC22A4, LAMB1, GZMA, CD38, APOO, SMC1A, H2AC6, VEGFA,
HEY1, SLC25A13, GPA33, IGFBP4, PLAAT4, WNT5A, HSD17B11, MLPH, FABP1, SORL1, PTCH1, NPTX2, AKR1B10, CALML4, SPAG5, NEK2, TTC38, NLRP2, PIGR, ANXA6, IGFBP2, PTPRCAP, IL18RAP, CLEC2B, PLPP3,
PDZK1IP1, SERPINB6, ATP2C2, PTTG1, MAP2K6, THBS1, RFK, NANS, OLFM1, C3, MYO1F, GSS, PRR5, DCXR, TMEM131, DGKZ, CFB, COCH, LMNB1, GALNT6, RAI14, AGA, SATB2, HPRT1, ALDH5A1,
CCNB2, TSPAN1, TJP3, PHLDA1, SLC27A2, LCP2, ZAP70, ECI2, WIPF1, GBA3, SULT1A2, LEFTY1, CEACAM1, PSME1, TDP2, NPRL2, SELPLG, NCALD, MUC13, NR2F6, CD3E, ACP5, PSMB9, APOBEC3G, GPRC5C,
NNMT, CANT1, PARM1, STXBP6, EMID1, OTULINL, KLK11, SMYD2, IL2RB, KLRK1, RFNG, HSD11B2, ERLIN2, EFHD2, PLSCR4, FRAT2, CCR5, FBXO21, SCNN1A, UBE2C, CFDP1, TP53, CIRBP, PSMD10
